Silenced gene: CHD4
Species: Homo sapiens
Database: CM4AI KOLF21J CRISPRi Gene Perturbation Atlas, Harmonizome

Up-regulated genes (295):
DDC, MB, DAND5, RIPPLY2, CIROP, ERVV-2, WFDC10A, TNNT3, BSPH1, DLK2, PRR29, MMP16, GTF2H4, VAV1, KLK15, AZU1, TEKT5, CSGALNACT1, NDRG1, MUC5B, ADH6, TUSC2, AK7, ATP13A5, CIB1,
LRRTM1, OR2AG1, RPL3L, KLK11, CRYBA4, GRIN2D, HLA-G, CNN3, CDHR5, BANF2, TLN1, NPIPA3, IL32, LOC122455342, LRRC26, SLC46A3, STAT4, GPR160, IL1B, RAB44, CENPF, S100G, CXCL14, PLEKHO2, KLK14,
REELD1, APOH, TGM3, TRAPPC6A, SOWAHD, ASIC4, FGF9, PHF24, CCN5, HMGCLL1, LGALS1, NCAPG, NOTO, RNASEL, ATOH8, HPGD, BTNL9, MERTK, TMEM238L, PRB2, FAM90A1, S100A7, SPPL2A, RSPO3, MT1M,
NDUFAF6, CBLB, GOLGA6L7, PPID, C9orf152, WNT16, LMO1, CYGB, ZNF169, ZNF438, SLC25A22, NPSR1, PLA2G2C, XCL1, TP53TG5, TSKS, GRIN3A, EMID1, AKR1C2, KCNE2, C7orf33, STAB1, SPATA22, KIAA0825, NT5C1B,
BIN3, NUDT18, SNTN, PLVAP, PPP1R1B, BEAN1, ACKR1, NUSAP1, NHLRC1, SLC6A16, LRRC36, CYSRT1, MAP3K19, ASB14, MMP20, IFT70A, LRRC19, C4orf51, PM20D1, TMEM179, TMEM52B, DOK1, TRIM55, ELF4, GSTM5,
SLC10A6, FBXO32, RHAG, OR2A7, PGA5, BMP2, GSG1, CIMIP3, OR10A2, CALHM1, C5orf15, MECR, TMEM255A, CNTF, BOLL, GRM5, ADAD2, CRLS1, NME8, LCN12, EIF4E, IDO2, RUFY4, CDK3, OR4D9,
PITPNM1, MRPS14, FKBP3, ZNF396, KLF10, BAAT, VAC14, NPPA, THEMIS, NUDT19, ARMCX5-GPRASP2, MZB1, DNAJA2, ASNS, SCAI, CXCR2, HLF, MEOX2, C11orf16, CST11, FPR1, CD70, ITM2A, YPEL3, CREG2,
THSD1, FANCC, PARP15, RARS1, DCDC2B, C20orf204, REM2, NBEAL2, HSPA1L, HYAL3, HLA-DPA1, HDC, WFDC6, P2RY13, SCG2, CMKLR1, OXT, OR52P1, TBL2, DRC4, MAGEA9B, NR4A3, OR51I1, SPTB, GSTT2B,
AZGP1, PRR20G, BMP8A, PAX4, PLA2G2A, TCF3, KIAA0586, CYB5R3, TENT5C, OR1L6, NPTX1, ENPP3, GPBAR1, CXCR4, PRR15L, KCNN4, SLC9C2, SS18L2, VCX3A, TAF1C, HBA1, TWIST1, APOBEC3D, GAD1, PARD6B,
PRDM13, SLC17A3, SIK3, LOC122539214, BAHCC1, CCR3, MYOC, NRROS, TRIM7, COPG1, FBXO6, YIPF2, SORBS2, CD38, ERN1, TBPL2, ELMOD1, NOVA2, ADAMTS20, CALHM5, AASS, FLOT2, USP29, ATP1A4, MORC2,
NLRP6, ARHGDIB, TRPC7, MYH11, LYSMD3, BLOC1S5, SHISA3, H2BC11, LEKR1, ZBBX, ADTRP, SLC9A2, CTSO, IGF2, EGFL6, PTGFR, WDR87, HSP90AB1, KLHL35, CHTF8, CFAP58, OR4D1, BRCA1, SEMG1, SCN7A,
FUT3, GNA15, LITAF, ACADL, CLDN14, HNF1B, ZNF441, EPHA1, RTTN, YIPF3, INTS12, AQP3, UGT1A8, TBXA2R, BRD2, RTN4RL1, CLCNKA, RTF1, ARMC12, TENT5D
